Organism: Homo sapiens
Source: Enrichr library LINCS L1000 Chem Pert Consensus Sigs
Set type: genes differentially expressed after treatment with a drug or compound
Resource: https://maayanlab.cloud/sigcom-lincs/#/Download

Up-regulated or higher (249):
TMEM230 DYNC1LI2 SLC25A6 DLC1 PTPRA SUN1 ARHGAP32 PCSK5 HOXB2 DLG5 DLX5 KRT14 GALNT11 LAMA4 SLC31A2 RBP4 KRT6A LRRN3 INAVA SORBS1 ATP1B3 ANXA10 FEZ1 CASP2 PKP1
CPA3 WASHC4 ELK3 VCAN ACAA1 HSDL2 SMARCA2 HPGDS PAPSS1 WIF1 ANXA11 IDO1 APOD ASPA CTSZ TRIM44 CAPN2 CRABP2 SPIN1 SLC35E3 DGKA GAD1 CTSB FXYD3 DPP4
BPGM FZD6 ADI1 TCN1 TP63 TPSB2 RAB14 CCNC ZC3H4 WWTR1 IVNS1ABP PLCB1 GRIA1 PDE4B LAPTM4B NAT10 NREP TFPI2 STARD7 GNAQ HLA-F CCNB2 CNDP2 KCNJ16 MT2A
NTM FSD1 SPRR3 KRT5 FAM149A PPARG NEK7 SLC26A2 IARS2 MAP4K4 LSM5 PRDX4 SLA LIF PRPF4 FBXW7 LPAR1 PTGIS DLD ANTXR1 GNA15 NNAT ARHGEF6 CFI DYRK3
TXNIP RNF14 FRMD4B CASP10 PERP PPP2R5E HPGD MTCL1 ASXL2 PCNA IRF4 MYOF CAPRIN1 HOXB6 MAOB ADIPOQ HOXC6 RHOBTB3 VSIG4 ALOX5 APLP2 IPO13 LEPROT POSTN GALNT12
AKR1C2 KANK1 CRYBG1 PDZK1IP1 MSX1 TARP S100A2 MAMLD1 INPP4B BCAS1 CTSG RAMP1 LOX OPCML LYVE1 NAV3 TIAM1 ACTG2 EMX2 ATP2B4 FBLN1 SPTLC1 LAIR1 TPD52L1 CFD
ELANE ACSL1 MT1E CIDEC STAT4 AKAP12 IL7R AMIGO2 MME STK24 FYB1 COL5A2 BRINP1 RNASET2 METRN RUNX1 RBMS1 SCRG1 CSTA DKK1 PHACTR2 PAMR1 SEMA4D RGS10 TNS3
DIXDC1 TACSTD2 NR4A2 PDHX ALDH1A3 SFN EIF5 RCAN1 SCD5 MSR1 ASRGL1 PLSCR3 SYT1 FHL1 F3 CPM FOXC1 LAMA2 RETSAT COL1A2 DNTT SLC1A3 PRDX2 EXOC5 SERPINA3
TPSAB1 CCL20 CIRBP EHBP1 GPD1 SPRR1B SCD SPINT1 MS4A4A SLC4A4 FAP SERPINF1 COL15A1 S100A7 NQO1 ST18 LEF1 ACTA2 VTCN1 CSGALNACT1 ADH5 GJA1 TENT5C S100B BATF3
TYMS IKZF1 CDK2AP1 PLIN1 CHN1 CDCA4 ENPP2 CDK19 CUL1 GPR171 DHDDS SNX10 AKAP7 ATP6V0E2 SLC2A5 NCAPD3 PDGFC MYH10 CMTM6 PLAT MAPT FAM120A GYPC PRKAR2B

Down-regulated or lower (247):
MYCN LIPG ARG1 HLA-DPB1 TREM1 GPER1 NSDHL CXCL12 COBLL1 LRRFIP1 PAPSS2 CRP CLGN TSC22D1 GPRC5A APOH PELO CD9 FADS2 ETNK1 PLCB4 CXCR2 HSPH1 REEP1 EMP3
NEBL CCL21 RELN SCN3A PFN2 ADAMDEC1 RUNX3 ICAM2 COL9A3 BASP1 TRAF5 TAF7 GC SERPINE2 FGG MS4A1 CXCL3 LEFTY1 KIAA0930 UGT2B4 CEP57 ASS1 GSPT2 GATA6 HMGCS2
FGFR4 CD8A GAPDH CRIP1 APCS GPNMB COL18A1 PLA1A SERPINA1 CDH17 ADAT1 S100P PCSK6 MAB21L2 STK10 MARCKS APOA2 MAFB MAGEA6 SELENBP1 BCL2A1 PACSIN2 PRR15L TARBP1 LTF
CALML5 RGS13 IFIH1 GPC3 CCL4 ROBO1 KLF6 DNASE1L3 JCHAIN CEACAM5 CFTR EPHB2 PF4 SYBU SERPINB9 PLEKHM1 UBXN7 SLC7A7 BGN QPRT ST6GALNAC2 ADM GSTZ1 NCOR2 ALDH1A1
KDM3A SMCO4 GAL LAMP3 LCK ANOS1 CD40 CCL19 MSMO1 C7 LPAR2 IFI30 EEF1A2 ABCC5 PTGER4 MCAM NOX1 LUM ANXA3 C5AR1 TFF3 CDKN1B IL18 S100A12 CR2
PPBP GSTA1 HMGN5 SSBP2 NR3C1 CLIP2 HNRNPA1 SERHL2 CHMP4A PAX5 LAMP5 ABLIM1 UGDH HSPA2 ADH1C UBQLN2 CDC42EP3 QPCT GABRE MMP9 ALDH2 RRP8 NR1I2 RRAD CALML4
PLEK SCG5 COL7A1 PRSS12 CDA ARHGAP44 ENO3 MATN2 FCN1 CLU LGALS4 ORM1 RAPGEF5 NOTCH1 CANT1 TM4SF4 SH3BGRL RNF43 HTATIP2 APOC1 KCNK12 RFTN1 SLC1A1 APOC3 SLC26A3
NPIPB3 PRSS21 APOB KRT8 CES1 UGT2B28 MAGED2 ADGRG2 CEACAM6 FGL1 ITIH3 THBD AQP9 CXCL1 MYO1D RUBCNL DIO1 HMGA1 CXCL2 EGF ALDH3A1 SLCO3A1 UGT2B17 SCO2 ARMCX2
IFI6 COCH CPE TAC1 ADGRE5 CDH5 NPL VTN COL14A1 ARAP3 HSPA6 DHCR24 L1CAM FABP1 PDLIM4 CDHR1 STAB1 RELB WEE1 L1TD1 GUCY1A1 DLK1 TOX3 UCHL1 AMBP
CBS TCEAL9 MLF1 C9 HMGCS1 FCGR3B TSPAN8 MBOAT2 NUDT9 CNN3 ID3 ALCAM APOA1 RAB32 BEX3 BRD4 CPB2 ABCC4 COLEC11 CYP4F3 BIK STAP1

Gene list: 4-NITROSOMORPHOLINE
